Organism: Homo sapiens
Source: Harmonizome dataset LINCS L1000 CMAP Chemical Perturbation Consensus Signatures
Set type: small molecule perturbation
Association: gene-small molecule associations by differential expression of gene following small molecule perturbation
Measurement: gene expression by L1000 assay

Decreased expression (1):
RNF167

Set: SA-1459849
